# Smchd1 Neural stem cells Null GSE65747

Organism: Mus musculus
Source: Enrichr library RNA-Seq Disease Gene and Drug Signatures from GEO
Set type: genes differentially expressed between conditions of a GEO RNA-seq study
Resource: http://www.ncbi.nlm.nih.gov/geo/

Up-regulated or higher (496):
Exoc4 Kcnd2 Atp5pb Cxadr Hmgn2 Dcaf7 Chl1 Specc1 Eif4h Itgb8 Csnk1a1 Lrp1 Shprh Hspa4 Atp6-ps Moxd1 Cluh Tmsb4x Rhoq Gpm6a Aspm Adgrl1 Peg3 Hnrnpu Schip1
Wdr6 Vcp Nsd2 Ap2m1 Idi1 Arl6ip1 mt-Co2 Tpm1 Vxn Ncam1 Hsp90b1 Cad Slc38a6 Hsph1 Dnmt3a Hip1 Cnot6 Fam168b Igfbp2 Cbfb Calm3 mt-Cytb Gm28661 Dido1 Atrx
Csde1 Zfp462 Sox2 Fasn Srsf7 Gtf3c1 Ppp2ca Il1rap Zranb2 Dst Sel1l Zcchc24 Baz1b Lmnb1 Srsf11 Map2 Tubb4b Ubc Ank3 Noct Canx Inka2 Trib2 Sdc3 Rad23b
Ddah1 Ttyh3 Eif4g1 Cask Macf1 Notch1 Atf7ip Dmxl2 Ptprz1 Smarca4 Zeb1 Cdc42se1 P2rx7 Ilf3 Sfpq Aldh1l1 Nisch Klc1 Abca1 Ptprs Chd4 Ckap2 Lpcat1 Col18a1 Mki67
Nes Atp2a2 Myo10 Pcm1 Zfr Myef2 Rbm25 Fads2 Adam12 Mapk8ip3 Atp5f1a Ndn Prrc2a Cstf2 Tia1 Aars1 Tm9sf3 Col11a1 U2af2 Hmgcs1 Snn Rab3gap2 Mrfap1 Pkia Cdk5rap2
Kif3c Fbn2 Nfib Lrrc58 Kmt2c Atp5f1b Herc2 Lrrc4b Htt Luc7l2 Abhd2 Herc1 Prrc2b Tmem63b Nucleolin Tpx2 Gria2 Sparcl1 Metrn Huwe1 Ptp4a2 App Cpt1a Tcaf1 Eif5
Cpe Dzip3 Aak1 Sox4 Itgav Nap1l1 Txnrd1 Atp13a3 Trim9 Mapk1 Rasa3 Cbx5 Lztr1 Bcan Arhgef12 Tubb2a Cdv3 Matr3 Mindy2 Prpf8 Pcdh7 Mtrnr2l7 Fut9 Map3k1 Kpna2rt
Tasor2 Rpl7a Ddx5 Mmp15 Rnf145 Fubp1 Ccnd2 Ipo9 Kidins220 Plxna2 Pou3f3 Nckap1 Prpf19 Serinc5 Sptbn1 Tra2b H2ac13 Fabp5 Klhl9 Ubb Kcnip3 Washc4 Srsf3 Pcdh10 Uhmk1
Bpnt2 Dclk1 Pgk1 Thrap3 Srsf10 Ccng1 mt-Nd1 Uqcrc1 Top2b Slc25a3 Slc5a3 mt-Nd4 Itga7 Map4k4 Scd1 Tmod2 Trio Pkm Pafah1b1 Arglu1 Kpnb1 Grm5 Atp9a Gatm Csnk2a1
Klf10 Pdlim5 Slc1a3 Gng12 Gna13 Bicd1 Pebp1 Ddx21 Chst11 Slitrk2 Lrig1 U2surp Akap11 Sox6 Ivns1abp AI314180 Gpt2 Ybx1 Hnrnpa2b1 Sf3b1 Gm15459 Astn1 Ca2 G3bp1 Mat2a
Ednrb Hmmr Gm42927 Ccdc107 Tnc Nrxn1 Pdgfra Limd1 Pfn2 Tardbp Myo18a Mga Prpf4b Neto2 Sh3pxd2b Hnrnpl Hook3 Nopchap1 Tnr Zfp24 Acsbg1 Myo9b Arhgap35 Zfp638 Trim2
Glg1 Mlf2 Eif4g2 Peg12 Sdha Nsd1 Ddr1 Ccdc88a Srsf6 Luc7l Pnisr Slc39a10 Ccdc47 Ftl1 Agap2 Pcdhgc3 Ap2b1 Dclk2 Ddx39b Ctnnb1 Tra2a Clcn3 Gapvd1 Hnrnph1 Abce1
Adgrb2 AC149090 Gpm6b Hspd1 Nktr Wnk1 Mib1 Polg Ckap5 Olig2 Fam120a mt-Atp8 Elovl6 Prrc2c Psap Myt1 Nptx1 Slc6a1 Pten Gmfb Gtf2i Ncapd2 Pgam1 Rbm3 Setd5
Arl2bp Dpysl3 Uba1 Spag9 Dscam Ppp1r9b Aco2 mt-Co3 Cybrd1 Acap3 Psrc1 Vcan Myh9 Hnrnpa1 Pik3r3 Lyn Epn2 Dctn1 Eif4a1 Kif1b Morf4l1 Snx5 Psmd2 Aplp2 Prex1
Ak1 Pik3r1 Caprin1 Hsp90aa1 Kcnc1 Myo6 Trip12 Rev3l Dync1h1 Mdn1 Ccnb1 Calr Tdrd7 Dock10 Qki Ckb Snx27 Serbp1 Fez1 Hsp90ab1 Hnrnpa3 Gnai2 Ntrk2 Chd9 Ptn
Kif5b Prc1 Basp1 Adgrl3 Tcf4 Clstn1 Ddx17 Hspa5 Mycbp2 Gabrb3 Mlec Son Ccnd1 Tub Pea15a Gm29216 Chtop Hnrnpm Fabp7 Fzd1 Ube3a Gm21092 mt-Co1 Pak1 mt-Nd6
Thap12 Actb Rbm5 Tnrc6b Ankrd17 Nucks1 Hmgcr Idh3a Kif11 Lhfpl3 Asrgl1 Srrm2 Dnaja1 Srsf1 Pank3 Eeig2 Srsf2 Usp24 Anapc1 Vim Cspg5 Ncor1 Rab31 Uggt1 Phldb1
Myo5a Cct5 Kcna2 Rab10 Mprip Eno1 Eef2 Atxn7l3b Kif21b Tubb2b Arhgap31 Syt11 mt-Atp6 Fads1 Lars2 Camk2b Olig1 Morc2a Taok1 Birc6 Aen Xylt1 Fyn Zfp207 Eif3a
Pde4dip Clip2 Cenpf Map4 Rbm39 Actg1 Nlgn3 Gap43 Fip1l1 Chst2 Tfdp1 Hjurp Marcks mt-Nd5 Usp34 Eif4a2 Tmem72 Ncoa4 Trim44 Jmjd1c Ncan Gapdh Selenot Tuba1a Hspa8
Fat1 Enc1 Mdm4 Rangap1 Map1b Snrnp70 Luc7l3 Top2a Akap12 mt-Nd2 Cd93 Ermp1 Rpsa Cntn1 Kif1a Pdia3 Pfkp Acaca Scd2 Slc25a4 Cenpe

Down-regulated or lower (498):
Myo1b, Wnt5a, Qdpr, Rpl5, Plekha2, Cks1b, Pnrc1, Prrg3, Baz2b, Snrpb, Cd164, S100a10, Plat, Nhs, Flna, Mcam, Rab22a, Itgb1, Rnf122, Inpp5a, Slc43a1, H3f3a, Fzd5, Cul4b, Ppic,
Tspan6, Olfm2, Lmo3, Psat1, Surf4, Spsb4, Tuba1b, Btg1, Inppl1, Chst3, Lgals1, Tpm4, Gm7336, Fam107b, Tceal9, Ctbp2, Rps26, Ldlr, Dusp4, Cdk5r1, Calm1, Insig1, H2bc3, Mthfd2, Klhl13,
Paip2, Rps8, Idh1, Rpl9, Prdx1, Dusp6, Zfp189, C1galt1, Rap1a, Glo1, Adgra3, Megf6, Foxo4, Rassf3, Gja1, Cdh4, Rpl15, Cggbp1, Igfbp4, Rps25, Pald1, Cd24a, Serpine2, Lbr, Kirrel1,
Plk2, Hk2, Ctdsp2, Topors, Armc10, Gm4332, Grin2a, Ptgds, Itga4, Adcy8, Nnt, Rps24, Rps15a, Calcrl, H2-K1, H2bc12, Pam, Rps23, Swap70, Eif1, Sub1, Tle4, Rrbp1, Ddah2, Rpl31,
Ctsc, Heg1, Cnn3, Stag2, Myo9a, Ptk7, Serpinh1, Sypl1, H2bc24, Med10, Gne, Dok7, Kdelr3, Crim1, Gng5, Laptm4b, Sox11, Atp2b1, Nampt, Ccng2, Rfx4, Mfge8, Pakap, Tcf20, Sms,
Ctnna1, Eef1a1, Dact1, Prss23, Txn1, Ttc23, Prep, Odc1, Rpl10-ps3, Rpl41, Pbxip1, Cecr2, Kremen1, H2bc8, Ajuba, Ntn4, Cdkn1b, Calu, Dyrk3, Crip2, Slc20a1, Rpl18a, Rps29, Jag1, Rps17,
Erbb2, Afdn, Msmo1, Slc2a1, Plekhf2, Ksr1, H2bc6, Man2a1, Hmcn1, Syne2, Fhl1, Nme2, Ephx1, Rps3a1, Sinhcaf, Mapk3, Skp2, Zfp740, Yes1, Lin7c, Ncs1, Maf1, Rps27, Pon2, Ptk2,
Rbms3, Rps20, Tgfbr2, Purb, Tmsb10, Rpl26, Uhrf1, Rpl28-ps1, Abhd8, Ptbp1, H1f5, Galnt4, H2ac18, Tmem63a, Hmgb1, Bag1, Zranb1, Smad2, H1f4, Ddit4l, H4c1, Ptbp3, Fkbp9, Rgs16, Rpl23,
Rftn2, Eif2s2, Phldb2, Ank2, Pcna, Sptan1, Gpbp1l1, Syk, Mast4, Bnip3l, Jam2, H4c3, Gm15500, Fgfrl1, Dock7, Trip6, Sparc, Rpl37a, H2bc18, Anxa6, H2bc13, H4c14, Rpl35a, Nudt4, Fmnl2,
Creb5, Rpl38, Tmed2b, Fkbp3, Sertm1, Adgre5, Pde1b, Col28a1, Spry1, Tceal8, Gsr, Tmtc3, Cdc42se2, Csgalnact1, Gpd2, Phgdh, Wls, Il17ra, Tex30, Ssr3, Etv5, Tnfaip1, Ppia, 2810025M15Rik, Rtn4,
Hs6st2, Abr, Cdon, Bmp2k, Adgrl2, Adamts12, Rps4x, Pals1, Rnf2, Pkn2, Ing1, Rbx1, Gm10275, Plcl1, Fstl1, Tgfbr1, Ebf1, H2az2, Ubxn7, Spry4, Hdgf, Gabbr2, Idh2, Ppp2cb, Psme4,
Mapkapk2, Shoc2, Nrbp1, Spp1, Sh3bgrl, Stk39, Atf4, Ldha, Dock1, Rpl32, Magi3, Rps5, Lrp5, Trim16, Sfr1, Cep43, Plekha5, Prdx4, Plekha1, Lrp4, Fzd7, Adamts1, Epb41l4a, Col5a2, Rpl17,
H2az1, Sumo1, Arhgef17, Elk3, Slc12a2, Gpbp1, Tcf3, Pde9a, Cacna2d1, Rpl37, Rps3, Cdk2, Hes1, Hnrnph2, Tor1aip2, Xpo1, Tusc3, Matn2, Maged1, Tmeff1, Rpl31-ps8, Erbin, Fbxo30, Ccser2, Map4k3,
Igf2bp1, Cpne1, Ano6, Pipox, Mex3a, Hexim1, Tmem123, Sec23a, Arhgap18, Plcb3, Rps14, Syde1, Kank2, Tns3, Nptx2, Prkd3, Mbnl2, Peg10, Gas1, Klf6, Clic4, Tgif2, Lpin1, Nup210, Cetn2,
Hnrnpk, Mef2c, Wwtr1, Bcap31, GM15662, Myl12a, H2bc15, Glul, Pfn1, Tmem98, Fau, Tmtc2, Zfp46, Gli3, Rack1, Yap1, Apc, Mest, Lamb2, Carhsp1, Rps6, Znrf2, Magt1, Fzd2, Rpl30,
Ppm1a, Hdac9, Hspg2, Lig1, Eef1g, Rpl35, Fbn1, Megf10, Tomm7, Klhl24, Acsl4, Rap1b, H4c4, Dmxl1, Rps27a, Ppp1r2, Arhgap42, Ran, Bcar3, Ehd4, Thbd, Abl2, H4c8, Trp53i11, Tead2,
Nectin3, Prdm1, Ldlrad3, Gbp7, Arl5b, Mcm3, Rps21, 1700025G04Rik, Mgst1, Erf, Fbln2, Lta4h, Pdcl, Cnbp, Gem, Ephb4, Clic5, Mapk6, Sel1l3, Usp6nl, Akap13, Npm1, Slc38a2, Ddx3x, B2m,
Sox3, Gjc1, Smchd1, Phf23, Rpl24, Rps13, Nr5a2, Lin54, H4c12, Rcn1, Lmo4, H4c6, Prelid1, Rplp0, Hnrnpf, Mcc, Rps12-ps3, Rps7, Ankrd50, Slc16a2, Zcchc12, Gnas, Rpl7, Dab2ip, Tfrc,
Tmem38b, Rpl23a, Stk38l, Btbd3, Adm, Trip10, Ube2g1, Bzw1, Rgl1, Eif4a-ps4, Grb10, Rpl36a, Tyro3, Rpl39, Ube2ql1, Baz1a, Mfap3l, H2bc9, Slc35f5, Mrc2, H4c18, Itpkb, Olfml3, Ets1, Fbln1,
Slc25a25, Ywhaq, Maff, Zbtb2, Insm1, Ypel5, Anp32a, Mical2, Myo1e, P4hb, Ca3, Sms-ps, Chsy1, Tshz2, H2bc14, Gbp3, Grcc10, Gas7, Grk3, Ccdc141, Npc2, Mmp2, Igfbp3

Study: GSE65747
